BE-73-IJ64_1uM
Homo sapiens, Harmonizome dataset NIBR DRUG-seq U2OS MoA Box Gene Expression Profiles

Dose=1uM, (1-methylcyclopropyl) 4-[[5-[2-oxo-4-[(3S)-pyrrolidin-3-yl]sulfonylpiperazin-1-yl]pyrazin-2-yl]oxymethyl]piperidine-1-carboxylate (Novartis, 57930194)

Link: https://pubchem.ncbi.nlm.nih.gov/compound/57930194
Set type: drug perturbation
Association: gene-drug perturbation associations by differential expression of gene following drug perturbation
Measurement: gene expression by RNA-seq

Decreased expression (2):
LTO1 ABHD15
